Organism: Homo sapiens
Source: Enrichr library Disease Perturbations from GEO
Set type: genes differentially expressed in disease samples or models against controls
Resource: http://www.ncbi.nlm.nih.gov/geo/

Up-regulated or higher (171):
ACTB, ACTG1, ADAMDEC1, AKR1B10, ANXA1, ARG1, ARHGDIB, ARPC1B, ATP1B3, B2M, BASP1, BLOC1S5, BTG1, C1S, CALML3, CALML5, CCL19, CCL20, CCL3, CCN2, CD24, CD53, CD74, CDSN, CFL1,
COL1A1, COL1A2, COL3A1, COL6A2, COMP, CRCT1, CSTA, CXCL10, CXCL13, CXCL2, CXCL8, CXCL9, CXCR4, CYAT1, DEFB4A, DSC1, DSG1, DSG3, DUSP14, DYNLL1, ENO1, FABP5, FGFBP1, FN1, FTH1P5,
GBP1, GGH, GJA1, GPRC5D, GSTP1, H2AC19, HBA1, HBB, HLA-A, HLA-B, HLA-C, HLA-DMB, HLA-DPB1, HLA-DQA1, HLA-DRA, HLA-DRB1, HLA-DRB5, HLA-E, HLA-F, HLA-G, HSPB1, HTRA1, IER3, IFI27, IFI6,
IFITM1, IFITM2, IFITM3, IGFBP4, IGHG2, IGK, IGKC, IGKV4-1, IGL, IGLC7, IGLL3P, IGLV1-44, IGLV2-11, IL1B, IL36G, ISG15, IVL, JUP, KLK5, KLK6, KLK7, KRT1, KRT14, KRT16, KRT17,
KRT31, KRT33A, KRT33B, KRT34, KRT5, KRT6A, KRT6B, KRT6C, KRT75, KRT81, KRT83, KRT85, KRT9, KRTAP1-1, KRTAP1-3, KRTAP2-4, KRTAP4-7, KRTAP5-8, LAMP3, LAP3, LAPTM5, LGALS3BP, LOC100509764, LRRC15, LY6G6D,
LYZ, MAFB, MAPK6, MMP1, MMP9, MNDA, MX1, NDRG1, NFKBIA, ODC1, PI3, PKM, PKP1, PLBD1, PRCP, PSAP, PSORS1C2, PTGDS, RHCG, RPL37A, RPL41, RPS28, S100A2, S100A3, S100A7,
S100A8, S100A9, S100P, SAT1, SERPINB2, SERPINB3, SERPINB4, SFN, SLPI, SPARC, SPRR1A, SPRR1B, SPRR2B, SRGN, THBS2, TMSB10, TMSB4X, TUBA1C, TUBA4A, TUBB3, VIM

Down-regulated or lower (429):
RPS25, CSRP3, CXADR, ACO1, TNNC2, NFE2L2, TGFBR3, VAPA, LGALS7B, PSMB5, PMVK, ADH1B, EIF3E, RPL9, RPL11, ATP5F1E, ATP5F1A, RPS16, UGP2, GOLGA7, DCTN3, DHCR7, SERF2, COX8A, TM7SF2,
ACOT2, CYCS, AKR1C1, FHL1, PLIN1, ACSBG1, FABP4, ATP5PB, ACAT2, TRMT5, TOMM6, RPL12, GHITM, HBG2, NDUFC1, RPS23, RPS3, ELOVL1, KARS1, CHI3L1, ACADM, LGALS3, RLIM, UQCRFS1, NSA2,
PFDN5, KLHDC2, MYL1, COX5A, RTRAF, RPL24, ABCD3, GTF3A, RPL36, MYL11, CILP, COX4I1, TUBA1A, VPS51, DCN, SRPX, CUTA, NDUFB5, NHP2, APOC1, RPL13, MGST3, PPA1, PARK7, ACP6,
PIGP, MYH2, RPS27L, RPS19, NCOA4, ATP5MF, UQCR11, TALDO1, LOC728825, RPS27, ELOVL5, RPS4X, FADS1, MPC2, RPS20, HSP90AB1, ALOX15B, QARS, PHB2, PTTG1IP, RPLP0, TRIM29, RPL19, RPL27, REEP5,
AKR1C3, HSPD1, CEBPA, CD63, RPS2, RPS27A, MYOT, APOD, CRYAB, PGAM1, AKR1C2, CIDEA, ADIPOQ, ATP5F1C, MRPL33, RPL22, GPX3, BTF3, PGRMC1, RPL8, PXMP4, NDUFV2, TLCD3A, SDC4, CKM,
RPL35A, SCGB2A2, TMEM258, EIF4A2, SUCLG1, IMPDH2, GATA3, PNN, NOP53, PLP2, ARL6IP5, CAV1, TPM1, RPLP1, COX7A2, PEBP1, SDC1, ATP5PD, RPL36A, RPS24, CIDEC, GPX4, NNMT, RPL5, NACA,
CSDE1, MB, ATP5F1B, SRD5A1, CLEC2B, COX7C, FASN, RPS21, IRF6, RPL17, PSMA1, PLA2G2A, GABARAP, NDUFA1, OLA1, PON3, SYNGR2, EI24, EIF3F, UQCRH, PABPC3, ATP2A1, TBCA, TFRC, HSD11B1,
CDIPT, CHCHD2, ATP6V0B, HEBP2, UQCRC1, RPL7A, CRAT, RPS14P3, NDUFA6, ALDOA, TIMP1, COX6A1, TMED3, ARMCX6, DCXR, LGALS1, ESD, NDUFA13, CYC1, RPL13AP6, FSTL1, CYB5A, ATP6V1E1, MGST2, TMBIM6,
FADS2, SPINK5, SLC25A6, MT1X, MYBPC1, SELENOW, CD59, ATP5MG, OAZ1, PGM1, UQCRC2, FAU, MYL12B, TYRP1, PDHB, FAM3C, LIPA, TCEAL4, BPY2, LRP10, NARS1, ENO3, ACTR10, XPO1, COX6B1,
CREG1, TIMM8B, KLHL41, RPL30, TTN, SNX3, EIF3G, SCEL, MT1H, TCEA1, RTL8C, SPCS1, HADHB, RPL32, WDR83OS, COXFA4, RBMX, PSMG2, SCP2, FLNC, RAB38, RPS13, DHX15, PMP22, FBL,
ACSL1, TMA7, INSIG1, MEST, HINT1, S100A6, RPL14, VDAC2, RPL31, MT1E, ACTA1, GNG5, ATP5MJ, RACK1, PPP1R11, RPL15, CCT4, NPTN, SPP1, LPL, MDH2, RPS6, HSPB8, EMP2, MMADHC,
RPS17, RPSA, GAL, MRPL3, NDUFAB1, RPL4, RPS7, AGPAT1, APMAP, RPL18, HSD3B1, MDH1, RTN4, NDUFC2, FDPS, COX7B, ATP5MC3, RPL10A, RPL37, FAR2, DLD, FDFT1, PTPRO, VPS26A, AKR1A1,
SRP9, CHMP3, RPL35, ECH1, RPL18AP3, SMPDL3A, RPL13A, UQCRQ, RPS5, COX6C, NGRN, MSRB1, VAMP3, NDUFB4, HMGN2, CHRDL1, RPS26, ATP5PF, ECHS1, MKNK2, ACAT1, ALDH2, RPL23A, SH3GLB1, RPL10,
AHNAK2, NIPSNAP2, EEF1G, SH3YL1, YBX3, CDK2AP1, RPL28, RPL21, EEF1D, PIP, ANXA2P2, SNRPD2, HSPA1A, RPL3, RPL26, UBA52, TOMM7, KRT15, RPS15, SKP1, HSD17B12, MT1HL1, DHCR24, CST6, FA2H,
RPL29, RPS18, HNRNPA1P10, GSTA4, HMGN1, OPHN1, STARD7, TUFM, BZW2, PLIN2, OPRPN, TXNL1, ADD3, MSMO1, EEF1B2, TMEM164, RPL27A, ST13, RPL6, RPS14, HSD17B10, SPARCL1, AACS, MPC1, PRDX2,
HMGCS1, RPS15A, GNPAT, CEBPB, EEF1A1, TST, EEF2, RPS8, EIF3CL, C3, RPS3A, CFD, RPS9, ATP5PO, UQCR10, EIF3L, MYH1, COX5B, ALDH9A1, ACADVL, CYB5R3, ALDH3A2, RPL39, EIF3K, CS,
MORF4L1, CIRBP, RPL23, VAMP8, ATRAID, SLC25A3, MTCH1, PMPCB, GPX1, ACTC1, EIF3H, HOPX, FGFR3, RPL7, SELENOP, ANXA8, ALDH3B2, MT2A, TECR, RPS11, SMPX, IDH1, DEGS1, HMGN3, POMP,
RPL34, JTB, TMEM97, DDB1

Gene set: Actinic keratosis C0022602 human GSE2503 sample 350
Study: GSE2503
